Organism: Rattus norvegicus
Source: Enrichr library TG GATES 2020
Set type: genes differentially expressed in rat or human cells and tissues after a compound
Resource: https://toxico.nibiohn.go.jp/english/

Genes (82):
- Cdc20 (cell division cycle 20)
- Knstrn (kinetochore-localized astrin/SPAG5 binding protein)
- Ube2t (ubiquitin-conjugating enzyme E2T)
- Fxyd2 (FXYD domain-containing ion transport regulator 2)
- Shcbp1 (SHC binding and spindle associated 1)
- Cyp4v3 (cytochrome P450, family 4, subfamily v, polypeptide 3)
- Akr1c3l1 (aldo-keto reductase family 1 member C3-like 1)
- Olfml2a (olfactomedin-like 2A)
- Cenpn (centromere protein N)
- Mki67 (marker of proliferation Ki-67)
- Cdca3 (cell division cycle associated 3)
- Dyrk2 (dual specificity tyrosine phosphorylation regulated kinase 2)
- Sbk1 (SH3 domain binding kinase 1)
- Cenpf (centromere protein F)
- Plk1 (polo-like kinase 1)
- GM4961
- Kif20b (kinesin family member 20B)
- Kifc1 (kinesin family member C1)
- Msra (methionine sulfoxide reductase A)
- Nusap1 (nucleolar and spindle associated protein 1)
- Spc24 (SPC24 component of NDC80 kinetochore complex)
- Trim59 (tripartite motif-containing 59)
- Tbc1d31 (TBC1 domain family, member 31)
- LOC102555635
- G0s2 (G0/G1switch 2)
- Cyp3a9 (cytochrome P450, family 3, subfamily a, polypeptide 9)
- Arhgap11a (Rho GTPase activating protein 11A)
- H2ax (H2A.X variant histone)
- Pbk (PDZ binding kinase)
- LOC100910558 (uncharacterized LOC100910558)
- Bcl6b (BCL6B, transcription repressor)
- Tspan8 (tetraspanin 8)
- Glyatl2 (glycine-N-acyltransferase-like 2)
- Spc25 (SPC25 component of NDC80 kinetochore complex)
- Pilra (paired immunoglobin-like type 2 receptor alpha)
- Top2a (DNA topoisomerase II alpha)
- Cks2 (CDC28 protein kinase regulatory subunit 2)
- Dtx4 (deltex E3 ubiquitin ligase 4)
- Kif20a (kinesin family member 20A)
- Mtmr7 (myotubularin related protein 7)
- Hamp (hepcidin antimicrobial peptide)
- Aurkb (aurora kinase B)
- Esco2 (establishment of sister chromatid cohesion N-acetyltransferase 2)
- Dlgap5 (DLG associated protein 5)
- P2rx7 (purinergic receptor P2X 7)
- Smc4 (structural maintenance of chromosomes 4)
- Cdk1 (cyclin-dependent kinase 1)
- Dimt1 (DIM1 rRNA methyltransferase and ribosome maturation factor)
- Racgap1 (Rac GTPase-activating protein 1)
- St6galnac3 (ST6 N-acetylgalactosaminide alpha-2,6-sialyltransferase 3)
- Pclaf (PCNA clamp associated factor)
- Scpep1 (serine carboxypeptidase 1)
- Tcf19 (transcription factor 19)
- Nuf2 (NUF2 component of NDC80 kinetochore complex)
- Cdkn3 (cyclin-dependent kinase inhibitor 3)
- Kif22 (kinesin family member 22)
- Ccna2 (cyclin A2)
- Ect2 (epithelial cell transforming 2)
- Tacc3 (transforming, acidic coiled-coil containing protein 3)
- Ube2c (ubiquitin-conjugating enzyme E2C)
- Mad2l1 (mitotic arrest deficient 2 like 1)
- Cenpw (centromere protein W)
- Bub1 (BUB1 mitotic checkpoint serine/threonine kinase)
- Ccnb2 (cyclin B2)
- Aurka (aurora kinase A)
- Pttg1 (PTTG1 regulator of sister chromatid separation, securin)
- Cenpk (centromere protein K)
- Ifit1 (interferon-induced protein with tetratricopeptide repeats 1)
- Evc (EvC ciliary complex subunit 1)
- Ccnb1 (cyclin B1)
- Prc1 (protein regulator of cytokinesis 1)
- Ccl26 (C-C motif chemokine ligand 26)
- Kif23 (kinesin family member 23)
- Cdkn2c (cyclin-dependent kinase inhibitor 2C)
- Uqcc6 (ubiquinol-cytochrome c reductase complex assembly factor 6)
- Cul2 (cullin 2)
- Ncapd2 (non-SMC condensin I complex, subunit D2)
- Slc22a4 (solute carrier family 22 member 4)
- Tubb6 (tubulin, beta 6 class V)
- Ramac (RNA guanine-7 methyltransferase activating subunit)
- Depdc1 (DEP domain containing 1)
- Hmmr (hyaluronan-mediated motility receptor)

Set: 3d FAM
